# SLC25A24

Organism: Homo sapiens
Source: CM4AI KOLF21J CRISPRi Gene Perturbation Atlas, Harmonizome

Up-regulated genes (229):
TBC1D26, IL21R, GLYATL1B, MYOZ2, FNTB, CCDC116, AMZ1, ABCF1, TYR, SLC6A17, EDDM3A, SGCE, TEX38, LMOD3, IL12RB1, RNF112, USP9X, GP2, GRB10, MAGEB1, RPS20, PRG2, TDRD9, EMX2, CFAP126,
SI, KIF4A, TMEM229A, ABCG5, VIT, SERPINB8, STX11, POTEF, HBB, CD48, STX16, CLEC14A, TAS2R60, P2RX1, H2BC21, PCP4L1, CRHR1, ZNF333, SMOC1, COL19A1, VWA3B, TBC1D5, CYS1, RCBTB2, PCDHB6,
PAX8, THTPA, FXR2, IGIP, ZC3H7B, DEFB124, MINDY4B, SOX14, CFAP74, AFG2A, KCNA7, OLAH, NKX3-2, SHISA8, HTR3E, BRD7, TIMM8A, TMIGD2, CCSAP, NFAM1, PLSCR2, BTNL8, MINAR2, KIZ, PCDHA5,
CEBPE, PIGP, C11orf71, AIRE, PTGFR, SH2B3, RIN1, CD101, ADGRA3, TNN, AOC1, ZNF212, MKRN3, XCL1, ELMO3, NECAB1, PKHD1, ZNF396, RTP3, FHL1, FABP2, ACTR3C, REELD1, GOLGA8R, MELK,
PCYOX1, NRG4, TAS2R19, PRC1, CRYBB3, SRD5A2, CES4A, WDR27, FGL2, SIX1, SLITRK1, GJB3, PTPRH, CPLX1, RFX6, C20orf204, COLQ, ZIC4, NLRP7, ARHGDIB, SLC35G3, C8orf89, THOP1, LGI2, TFPI,
PMP2, ARMC6, CTSS, CHRNB4, HSFX4, NXPH3, RTP4, ZACN, CLEC18C, FGF21, ETV3L, POU3F3, SLC9C2, CMTR1, CKM, DBF4B, IL1R2, SERPIND1, SSTR5, THSD8, ROPN1B, SOST, IRGM, ANKRD30B, MPIG6B,
HNF4A, S100A1, SP100, GLOD5, SLC6A19, HAO2, TMEM63A, SAA1, SLC22A13, GALR3, RNF207, GPR75, EHMT1, UPP1, PRR11, ITGA10, CD80, ISX, CRB1, BIN1, ZRSR2, SYN3, PLA2G5, ACBD3, TENT5C,
TMEM275, TPPP, NAV2, C10orf90, SPON2, ZDHHC2, GPRIN3, PLVAP, CD22, CEND1, GOLGA6A, CCNT1, CD52, CD300LF, F2, CRX, SRRT, PRR27, ODAD3, FGF4, MANSC4, CHIT1, AP2A1, MEPE, GNAO1,
OSGIN1, FUT6, S100A5, ZMYM6, TPSB2, ALOX15B, PCDHGA3, MDFIC2, CNR2, MEIKIN, GABRG2, CX3CL1, C15orf61, ADGB, NPR1, GUCY1A1, TIMM17A, MEX3A, GCM2, SPDEF, SCNN1G, TRAPPC4, EDN1, SERPINA11, APOL6,
CD79A, TMPRSS11E, GRIP2, FOXP3
